Silenced gene: SFXN2
Species: Homo sapiens
Database: CM4AI KOLF21J CRISPRi Gene Perturbation Atlas, Harmonizome

Up-regulated genes (232):
ABCA9, ABCB1, ACCS, ACER1, ACOT1, ACSM5, ADAD2, AKR1C2, ALOX15, AOC1, ARHGAP20, ARHGAP8, AVPR1B, BEST3, BMAL2, BMP3, C18orf63, C1orf146, C2CD2, C2CD5, C3orf62, C8orf89, C9orf43, CCDC27, CCDC71L,
CD1C, CD48, CD8B, CDKN2A, CFAP73, CFP, CHIT1, CHRNA6, CHRNB2, CLCA1, CLDN23, CLEC14A, CLEC4A, CLEC5A, CLIP3, COX4I2, CP, CPHXL2, CPLX1, CREB1, CRYBA1, CSNK2A3, DGAT1, DHRS13, DMBX1,
DRC5, EBI3, EDN2, EEPD1, F13B, FABP12, FAM111A, FAM171A1, FAM177A1, FAM186B, FAM240A, FBXO10, FCF1, FGF18, FNDC1, FXYD3, GADL1, GCM2, GDNF, GIPC3, GLUD2, GNAT2, GOLGA8T, GP1BA, GPR119,
GPRC5A, H2BC8, H3-7, HAO2, HCN2, HERPUD1, HES3, HLA-DPB1, HMGCS2, HPR, HSD17B1, HSFX4, HSPB9, HTR1B, HTR4, HUS1B, IL4, IMPG2, INO80B, INSL6, IQSEC1, ISLR2, ITGB3, KAZALD1, KCNE1,
KCNT1, KIAA1328, KIF1A, KIF1B, KLC2, KLF5, KLK5, KRT17, LARGE1, LDHAL6A, LIAS, LIPJ, LMO1, LOC128125816, LOX, LRRC69, LRRK2, MAGEF1, MAP3K7CL, MAZ, MC2R, MDGA1, MEIG1, MIA, MMP1,
MPPED1, MRPL49, MYORG, NANOS3, NCDN, NDUFA2, NECTIN1, NEUROG3, NHLH1, NKX6-1, NLRP14, NOP10, NPFFR1, NXPE3, OCSTAMP, ODAD3, OR56A3, OSTN, OXT, P2RY2, PAEP, PARD6A, PCDHB12, PDIA4, PHF21B,
PLA2G1B, PLCXD3, PLXDC1, PNMA3, POMZP3, PPEF2, PPP1R27, PRCP, PRDM1, PRR18, PRR4, PRTFDC1, QRFP, RAB44, RACK1, RGS4, RNF148, RPA4, RPL22, RPL39, RPRM, RRAD, RSPH4A, S100P, SBSN,
SERPINB12, SH3TC2, SHC3, SHROOM1, SLBP, SLC10A6, SLC13A5, SLC17A3, SLC22A25, SLC22A8, SLC2A5, SLC30A6, SLC66A1, SLC6A13, SLC6A18, SLCO2B1, SLITRK1, SLX1B, SMIM38, SMIM8, SP100, SPATA22, SPATA31G1, SPMIP9, SRPX2,
SSTR5, STRC, SULT6B1, SYCP3, SYT6, TBC1D28, TGM3, THNSL1, TIA1, TINAGL1, TLR8, TMEM121, TMEM132D, TMEM151A, TMEM179, TMEM213, TUBB, UFM1, UGGT2, UGT1A8, ULBP3, USP1, VEGFB, VSTM2L, VTCN1,
WDPCP, WFDC11, XCL1, ZFTA, ZNF169, ZNF98, ZSCAN12
